# Genes Changed In HD Vs Control iPSCs After 45 D Of Differentiation E-MTAB-5964

Organism: Homo sapiens
Source: Enrichr library HDSigDB Human 2021
Set type: gene signatures collected for Huntington's disease research
Resource: https://www.hdinhd.org/

Genes (87):
ACOT11, AGRP, AKR1C1, AKR1C2, AKR1C3, AKR1C4, ANO9, APOBEC3B, APOBEC3D, APOBEC3F, APOBEC3G, APOBEC3H, APOC2, ATP5MK, BPIFB4, BPTF, CAPN12, CD300A, CD79B, CDC42EP1, CIART, COPS6, DUSP22, EFHC2, ETV3,
EXO1, F3, FAM217B, FOLR2, FOLR3, GBE1, GPR34, H2BC11, HABP2, HCLS1, HLA-DRB1, HLA-DRB3, HLA-DRB4, HLA-DRB5, IDH3A, KYNU, LAX1, LILRA1, LILRA2, LILRA3, LILRA4, LILRA6, LILRB1, LILRB2, LILRB5,
MAGED2, MINDY4, MNS1, MXRA8, NAAA, NCF4, OGFRL1, OPN1SW, PKHD1L1, PLA2G1B, PLEK, POLD4, PPP2R3B, RASGRP3, RBKS, RBM4, RGN, RPL10L, SDSL, SLC12A2, SLC16A5, SLC38A10, SLC40A1, SMIM24, SNORD32A,
STING1, TEAD4, TKTL1, TMEM125, TMT1B, TPCN2, TRPC2, TSPAN12, UHRF1, VSIG4, WNT2, XKR6

Study: E-MTAB-5964
